Organism: Rattus norvegicus
Source: Enrichr library DrugMatrix
Set type: genes differentially expressed in rat or human cells and tissues after a compound
Resource: https://ntp.niehs.nih.gov/drugmatrix/

Up-regulated or higher (376):
Arf4, Timm17a, Iah1, Uso1, G0s2, Tmt1a, Manba, Gstp1, C1qbp, Lad1, Slc25a3, C20h6orf136, Fbxw11, Cdc42, Epcam, Ctsd, Abtb2, Bnip3l, Gclc, Pecr, Dpp7, Rnf10, Cycs, Rtl8a, Prkd3,
Bsg, Me1, RT1-Da, P4hb, Pcbp1, Nr1d2, Hmga2, Rraga, Sostdc1, Prlr, Ndufaf8, Prr14l, Immt, Oxa1l, Palm2akap2, Ciapin1, Gars1, Sdhb, Ivns1abp, Spon1, Cndp1, Acsl3, Ndufb11, Fbxw5, Slc4a11,
Tns1, Hipk1, Plau, Cox5a, Prpsap2, Pllp, Mgat1, Cd74, Ndufa3, Spred2, Cdk19, Mrps5, Phb2, Tmem176a, Bex3, Sc5d, Crtap, Kiaa1191, Pgap6, Rmnd5a, UGT1A6, Srsf5, Uap1l1, Arid2, Dmgdh,
Acaa2, Mtch2, Chst10, Atp5mc2, Nipsnap1, Gk, Pnp, Ube2z, LOC103690178, Fads1, Akr7a3, Wbp2, Ccni, Pgrmc1, Nus1, Slc7a7, Pck1, Pigr, Stard7, Maf, C13h1orf115, Prkar2a, Bckdk, Ugdh, Cpq,
Gdi2, Kgd4, Zfp91, Sypl1, Ddx6, Sumo3, Id3, Cmpk1, Ctdsp1, Glul, Idh3g, Btbd1, Agxt2, Galm, Coa5, Septin4, Trim28, Bcap31, Hao2, Smim14, Igfbp5, Jade1, Tomm22, Selenbp1, Gnb1,
Rnpep, Pah, Ubqln1, Calm3, Ankrd46, Sert1, Fhl2, Nlgn2, Dnpep, Dst, Tmed2, Sec31a, Tmbim6, Mrpl32, Tubb4b, Cth, Taldo1, Ppp2r1b, Klf15, Hadh, Serp1, Scoc, Dhtkd1, Smagp, Atp6v1c2,
Atp5mc3, Nptxr, S100b, Plpp3, Anapc2, Acss2, Hibadh, Cisd1, Cyp51, Wdr83os, Glod5, Glmp, Slc38a3, Atp6v1a, Kdelr1, Gatm, Samm50, Pole4, Agrn, Aifm1, Rere, Cpne3, Psma1, Aldh6a1, Lrpap1,
Ctbp1, Bgn, Clcnka, Sdcbp, Slc7a9, Atp1b3, Cxcl12, Rufy1, Trappc1, Ppp2cb, Ccdc47, Maf1, Slc17a5, Slc7a12, Cyb5a, Anp32e, Akr1b1, Sf3b2, Gabarap, Ltbp4, Mtmr6, Bri3, Necap1, Snx3, Hprt1,
Higd2a, Map2k1, Dus1l, Cd63, S100a1, Snw1, Srrm2, Nherf1, Tst, Slc25a10, Pbld1, Plbd2, Copb2, Ermp1, Ndrg1, Vamp2, Pdcd7, Rbm8a, Pyroxd2, Cldn7, Thada, Dock8, Egln1, Ca2, Osgin1,
Btbd2, Rap1gap, Nit1, Tacr1, Tatdn2, Scd2, Adi1, Tpm4, Dusp2, Kcna2, Rrp7a, Hnmt, Pttg1ip, Rad23b, Minpp1, Ppp2ca, Selenop, Ezr, Perp, Npm1, Pxmp4, Slc19a1, Ehhadh, Slc49a4, Slc38a2,
Echs1, Zc3h7b, Slc3a1, Plpbp, Csrp1, Copg1, Pnpla2, Cnpy3, Igsf11, Dstn, Marchf6, Slc37a4, Kifap3, Plpp2, Vdac2, Bzw1, Cyp4a8, Slc2a2, Tmem205, Sec11a, Vps51, Slc4a4, Rab11b, Sptbn1, Smpd1,
Rnf114, Abhd17c, Cpt1a, Atp1b1, Herpud1, Ephx1, Nudt4, Msmo1, Ranbp1, Acy1, Snn, Degs1, Tollip, Ndufs7, Rnasek, Tjp1, Mllt6, Folr1, Tmem134, Dusp7, Ube2b, Ethe1, Clp1, Hfe, Rnf5,
Cdh1, Copa, Gpha2, Itm2c, Sft2d1, Mbd3, Eif4g2, Dio1, Canx, Lamtor1, Slc6a18, Aadat, Pacsin2, Il33, Abhd14b, Pabir1, Mgst1, Bkgd, Atp5f1d, Ptpro, LOC120102456, Rnf181, Nubp1, Ppif, Rbpms2,
Popdc2, Atad1, Atp6ap2, Ptgds, Mrfap1, Tmem50b, Psmd3, Mavs, Adora3, Ggh, Slc48a1, Wwc2, Suclg1, Rhot1, Nedd4, Slc27a2, Mif, Emc6, Mbtps1, Hk1, Hnrnpa1, Mccc1, Eps8l2, Egf, Clcn1,
Ddx27, Plekhb2, Slc22a12, Ppp1r1b, Rdh16, Gstt3, Tln2, Mpc1, Ppm1b, Pdk2, Neu1, Rhoa, Atp6v1c1, Acsm2, Kmt5a, Cyp2e1, Tsen34, Sult1c2a, Mrpl10, Acox1, Ybx3, Sfr1, Anp32a, C17h6orf62-ps1, Cxxc5,
Lamp1

Down-regulated or lower (224):
L3hypdh, Selenoh, Sparc, Anpep, B3galnt1, Pgcka1, Nme2, Apcs, Eif4e, Cr1l, Ccn2, Apoo, Atp2b1, Bmal1, Rnaset2, Mrpl27, Wbp1l, Gc, Memo1, Ndufa5, U2surp-ps1, Fbln5, Ugp2, Tpm2, Spp2,
Flna, Krt7, Uqcc2, Vim, Ldhb, Comt, Etfb, Wsb2, Plaat3, Klc1, Sar1b, Acot9, Uqcrh, Rps5, Slc25a30, Rpl10, Ncbp1, Park7, Ndufs2, Hdip1, Cstb, Rps8, Gpx3, Kdelr2, Atp5mf,
Atp5mc1, Ak3, Tmem97, Fxyd2, Ybx1, RGD1564906, Akr1a1, Gchfr, Pcolce, Lactb2, Rps19, G6pc1, Rbis, Hspe1, Psph, Zfp36l1, Rps17, Eln, Cmbl, Slc16a1, Defb1, Rbp1, Use1, Rida, Dnajc15,
Bud31, Alas2, Rps20, Nf1, Atp5po, Zfp36, Psma6, Slc44a4, Rpsa, Chchd3, Jmjd1c, Pdcd6ip, Umod, Rpl29, Rps3a, Ltap1, Dph3, Trpm7, Mtus1, Mxd4, Selenof, Hrg, Tgm2, Sdhd, Urod,
Rreb1, Psmb7, Pts, Ndufs6, Coro1b, Tbca, Psmb3, Ccng1, Abat, Ap2m1, Fth1, Khk, Mmp14, Diaph1, Tmed9, Tsku, Pccb, Trak1, Ifrd1, Rpl10a, Pdcd2, Kank1, Mdh2, Ran, Txn1,
Rabl6, Pfdn5, Ndufb7, Snrpel1, Wdfy1, Rps10, Prxl2b, Nrep, Hexa, Washc3, Calml4, Btg2, Hmgb1, Ldhal1, Sod1, Rpl12, Ctsl, Tgoln2, Prph, Rps6, Tmem14c, Ndufb8, Eef2, Fmc1, Son,
Ibsp, Fahd2a, Rpl35a, Ddc, Dpys, Mgat3, Depp1, Ctsh, Luc7l2, Rab17, Fbp1, Psma5, Psmb4, Cops2, Bckdhb, Dcxr, Psmc2, Tmem256, Rpl39, Cox7b, Pacc1, Mrps35, Apoe, Selenow, Podxl,
Eps8, Commd6, Naxe, Eif3h, Prodh2, Stt3b, Ndufv2, Nfib, Lyz2, Stmn1, Rnls, Ndufb5, Enpep, Pitpnb, Macroh2a1, C18h18orf32, Atp5f1a, Cul3, Rbbp7, Ankrd13c, Hspa5, Tyrobp, Pnrc1, Timm10, Rpl23,
Tsc22d1, Capn1, Trim35, Rps15, Fos, Pxmp2, Bola1, Tagln2, Calm2, Mtarc2, Pank4, Anxa1, Rpl32, Irak1, Gsta3, Hsd17b10, Lrp2, Nedd8, Dpp4, Txnip, Irf2bpl, Gsta2, Atp6v0e2, Ostf1

Gene set: Trimethadione-535 mg/kg in Water-Rat-Kidney-3d
